Organism: Mus musculus
Source: Enrichr library RummaGEO DrugPerturbations 2025
Set type: genes differentially expressed after treatment with a drug or compound
Resource: https://rummageo.com/

Up-regulated or higher (42):
Actn1, Actn4, Atf7, Brd4, Brpf3, Dhx9, Dsg2, Duox2, Eif4ebp2, Ep300, Flg, Fus, Gpc4, Inf2, Kmt2a, Kmt2d, Tbx1, Notch2, Nox4, Pabpc1, Palld, Pcbp2, Pkhd1, Plec, Polr2a,
Ppp2r5e, Prr12, Tns1, Raph1, Rere, Setd1b, Srcap, Srrm2, Stbd1, Tead1, Tns2, Tram2, Wdfy3, Wnk1, Wwc1, Zbtb33, Zfhx3

Down-regulated or lower (51):
- Abcb11 (ATP-binding cassette, sub-family B member 11)
- Aldh2 (aldehyde dehydrogenase 2, mitochondrial)
- Angptl3 (angiopoietin-like 3)
- Anp32a (acidic nuclear phosphoprotein 32 family member A)
- Apoc3 (apolipoprotein C-III)
- Apoe (apolipoprotein E)
- Atp5f1b (ATP synthase F1 subunit beta)
- Atp5f1e (ATP synthase F1 subunit epsilon)
- Cpb2 (carboxypeptidase B2)
- Ca3 (carbonic anhydrase 3)
- Cers2 (ceramide synthase 2)
- Coq8a (coenzyme Q8A)
- Cox5a (cytochrome c oxidase subunit 5A)
- Cox6a1 (cytochrome c oxidase subunit 6A1)
- Cox6b1 (cytochrome c oxidase, subunit 6B1)
- Cyb5r3 (cytochrome b5 reductase 3)
- Cyp17a1 (cytochrome P450, family 17, subfamily a, polypeptide 1)
- Cyp27a1 (cytochrome P450, family 27, subfamily a, polypeptide 1)
- Ddc (dopa decarboxylase)
- Dhrs3 (dehydrogenase/reductase 3)
- Eef1b2 (eukaryotic translation elongation factor 1 beta 2)
- Eif3a (eukaryotic translation initiation factor 3, subunit A)
- Fam89a (family with sequence similarity 89, member A)
- Fpgs (folylpolyglutamyl synthetase)
- Gjb1 (gap junction protein, beta 1)
- Gstt1 (glutathione S-transferase, theta 1)
- Haao (3-hydroxyanthranilate 3,4-dioxygenase)
- Idh3b (isocitrate dehydrogenase 3 (NAD+) beta)
- Insig2 (insulin induced gene 2)
- Leap2 (liver-expressed antimicrobial peptide 2)
- Ndufa5 (NADH:ubiquinone oxidoreductase subunit A5)
- Nt5e (5' nucleotidase, ecto)
- Ormdl3 (ORM1-like 3 (S. cerevisiae))
- Pde9a (phosphodiesterase 9A)
- Pnp (purine-nucleoside phosphorylase)
- Psmd2 (proteasome (prosome, macropain) 26S subunit, non-ATPase, 2)
- Ptms (parathymosin)
- Qdpr (quinoid dihydropteridine reductase)
- Rnf125 (ring finger protein 125)
- Rpl7a (ribosomal protein L7A)
- S100a1 (S100 calcium binding protein A1)
- Sar1b (secretion associated Ras related GTPase 1B)
- Scly (selenocysteine lyase)
- Sco2 (SCO2 cytochrome c oxidase assembly protein)
- Sigmar1 (sigma non-opioid intracellular receptor 1)
- Suox (sulfite oxidase)
- Tecr (trans-2,3-enoyl-CoA reductase)
- Tlcd2 (TLC domain containing 2)
- Tmbim6 (transmembrane BAX inhibitor motif containing 6)
- Tymp (thymidine phosphorylase)
- Ubxn1 (UBX domain protein 1)

Set: GSE144443 10 V 7 NICOTINAMIDE MOUSE
Study: GSE144443
